Set: BRD-A19500257_geldanamycin_NEU_24.0_h_10.0_um
Species: Homo sapiens
Database: Harmonizome dataset LINCS L1000 CMAP Signatures of Differentially Expressed Genes for Small Molecules
Set type: small molecule perturbation
Association: gene-small molecule associations by differential expression of gene following small molecule perturbation
Measurement: gene expression by L1000 assay

Increased expression (70):
- 1060P11.3
- AKR1C1 (aldo-keto reductase family 1 member C1)
- ANPEP (alanyl aminopeptidase, membrane)
- ANXA4 (annexin A4)
- CAPG (capping actin protein, gelsolin like)
- CEBPB (CCAAT enhancer binding protein beta)
- CFD (complement factor D)
- CHIT1 (chitinase 1)
- COL15A1 (collagen type XV alpha 1 chain)
- COL16A1 (collagen type XVI alpha 1 chain)
- COL4A5 (collagen type IV alpha 5 chain)
- CREG1 (cellular repressor of E1A stimulated genes 1)
- CTSS (cathepsin S)
- ECHDC2 (enoyl-CoA hydratase domain containing 2)
- EFEMP1 (EGF-like fibulin extracellular matrix protein 1)
- EGR1 (early growth response 1)
- EPAS1 (endothelial PAS domain protein 1)
- EREG (epiregulin)
- EXPH5 (exophilin 5)
- EZR (ezrin)
- FDX1 (ferredoxin 1)
- FGFR3 (fibroblast growth factor receptor 3)
- FOSB (FosB proto-oncogene, AP-1 transcription factor subunit)
- G0S2 (G0/G1 switch 2)
- GAGE3
- GATA3 (GATA binding protein 3)
- GPNMB (glycoprotein nmb)
- HSPA8 (heat shock protein family A (Hsp70) member 8)
- IL17RB (interleukin 17 receptor B)
- KCTD12 (potassium channel tetramerization domain containing 12)
- KLF4 (KLF transcription factor 4)
- KRT18 (keratin 18)
- KRT19 (keratin 19)
- LCN2 (lipocalin 2)
- LGALS2 (galectin 2)
- LGALS3 (galectin 3)
- LTBP1 (latent transforming growth factor beta binding protein 1)
- LUM (lumican)
- LYZ (lysozyme)
- MAGEA3 (MAGE family member A3)
- MAGEA6 (MAGE family member A6)
- MAOA (monoamine oxidase A)
- MMP9 (matrix metallopeptidase 9)
- MYOF (myoferlin)
- NLRP2 (NLR family pyrin domain containing 2)
- OSR2 (odd-skipped related transciption factor 2)
- PCBP2 (poly(rC) binding protein 2)
- PLBD1 (phospholipase B domain containing 1)
- POSTN (periostin)
- PTGER4 (prostaglandin E receptor 4)
- RAB11FIP1 (RAB11 family interacting protein 1)
- RGCC (regulator of cell cycle)
- RPL38 (ribosomal protein L38)
- S100A8 (S100 calcium binding protein A8)
- S100A9 (S100 calcium binding protein A9)
- SERPINA1 (serpin family A member 1)
- SERPINA5 (serpin family A member 5)
- SERPINB2 (serpin family B member 2)
- SFRP4 (secreted frizzled related protein 4)
- SLC1A3 (solute carrier family 1 member 3)
- TACSTD2 (tumor associated calcium signal transducer 2)
- TFAP2C (transcription factor AP-2 gamma)
- TFRC (transferrin receptor)
- THBS2 (thrombospondin 2)
- TMBIM1 (transmembrane BAX inhibitor motif containing 1)
- TMEM176B (transmembrane protein 176B)
- TMT1A (thiol methyltransferase 1A)
- VDR (vitamin D receptor)
- WNT5A (Wnt family member 5A)
- ZNF331 (zinc finger protein 331)

Decreased expression (104):
- ARMCX6 (armadillo repeat containing X-linked 6)
- GPM6A (glycoprotein M6A)
- MACF1 (microtubule actin crosslinking factor 1)
- NEFM (neurofilament medium chain)
- TOP1 (DNA topoisomerase I)
- COCH (cochlin)
- EFS (embryonal Fyn-associated substrate)
- GAP43 (growth associated protein 43)
- SRSF7 (serine and arginine rich splicing factor 7)
- PXMP2 (peroxisomal membrane protein 2)
- CDH2 (cadherin 2)
- AUTS2 (activator of transcription and developmental regulator AUTS2)
- PTMA (prothymosin alpha)
- FKBP3 (FKBP prolyl isomerase 3)
- MIF (macrophage migration inhibitory factor)
- DPYSL3 (dihydropyrimidinase like 3)
- GOLGA8A (golgin A8 family member A)
- PLP1 (proteolipid protein 1)
- TYMS (thymidylate synthetase)
- PAFAH1B3 (platelet activating factor acetylhydrolase 1b catalytic subunit 3)
- REEP1 (receptor accessory protein 1)
- UCP2 (uncoupling protein 2)
- EIF5 (eukaryotic translation initiation factor 5)
- PCNA (proliferating cell nuclear antigen)
- TUBB2B (tubulin beta 2B class IIb)
- PATZ1 (POZ/BTB and AT hook containing zinc finger 1)
- GPM6B (glycoprotein M6B)
- EDNRB (endothelin receptor type B)
- KCNN2 (potassium calcium-activated channel subfamily N member 2)
- DDX3Y (DEAD-box helicase 3 Y-linked)
- MARCKSL1 (MARCKS like 1)
- TOX3 (TOX high mobility group box family member 3)
- KPNB1 (karyopherin subunit beta 1)
- CDK5R1 (cyclin dependent kinase 5 regulatory subunit 1)
- DUSP4 (dual specificity phosphatase 4)
- LRRC41 (leucine rich repeat containing 41)
- DCLK1 (doublecortin like kinase 1)
- CDK4 (cyclin dependent kinase 4)
- CYFIP2 (cytoplasmic FMR1 interacting protein 2)
- SELE (selectin E)
- CX3CL1 (C-X3-C motif chemokine ligand 1)
- CELF2 (CUGBP Elav-like family member 2)
- LUC7L3 (LUC7 like 3 pre-mRNA splicing factor)
- PLCB4 (phospholipase C beta 4)
- TCF4 (transcription factor 4)
- AP1S2 (adaptor related protein complex 1 subunit sigma 2)
- AKT1 (AKT serine/threonine kinase 1)
- PRDX2 (peroxiredoxin 2)
- CLU (clusterin)
- AGPAT5 (1-acylglycerol-3-phosphate O-acyltransferase 5)
- NEFL (neurofilament light chain)
- CD200 (CD200 molecule)
- MLLT11 (MLLT11 transcription factor 7 cofactor)
- MRPL12 (mitochondrial ribosomal protein L12)
- TLK2 (tousled like kinase 2)
- PPP1R14B (protein phosphatase 1 regulatory inhibitor subunit 14B)
- NME4 (NME/NM23 nucleoside diphosphate kinase 4)
- ZMYND8 (zinc finger MYND-type containing 8)
- MAP4K4 (mitogen-activated protein kinase kinase kinase kinase 4)
- MDK (midkine)
- MAGED1 (MAGE family member D1)
- KCTD5 (potassium channel tetramerization domain containing 5)
- CSNK1E (casein kinase 1 epsilon)
- GPX4 (glutathione peroxidase 4)
- SACS (sacsin molecular chaperone)
- TLE4 (TLE family member 4, transcriptional corepressor)
- SOX11 (SRY-box transcription factor 11)
- FGF13 (fibroblast growth factor 13)
- G3BP1 (G3BP stress granule assembly factor 1)
- SLIRP (SRA stem-loop interacting RNA binding protein)
- CD24 (CD24 molecule)
- GSPT2 (G1 to S phase transition 2)
- SYNCRIP (synaptotagmin binding cytoplasmic RNA interacting protein)
- HNRNPM (heterogeneous nuclear ribonucleoprotein M)
- TFAP2B (transcription factor AP-2 beta)
- TMEFF1 (transmembrane protein with EGF like and two follistatin like domains 1)
- H1-10 (H1.10 linker histone)
- DCX (doublecortin)
- RPS4Y1 (ribosomal protein S4 Y-linked 1)
- TOP2B (DNA topoisomerase II beta)
- GNAS (GNAS complex locus)
- MAP1B (microtubule associated protein 1B)
- JADE1 (jade family PHD finger 1)
- GPX1 (glutathione peroxidase 1)
- PSENEN (presenilin enhancer, gamma-secretase subunit)
- ID4 (inhibitor of DNA binding 4)
- JPT2 (Jupiter microtubule associated homolog 2)
- UCHL1 (ubiquitin C-terminal hydrolase L1)
- TCEAL2 (transcription elongation factor A like 2)
- TUBB (tubulin beta class I)
- PIK3C2B (phosphatidylinositol-4-phosphate 3-kinase catalytic subunit type 2 beta)
- CEP170 (centrosomal protein 170)
- SMARCA4 (SWI/SNF related BAF chromatin remodeling complex subunit ATPase 4)
- CXCL12 (C-X-C motif chemokine ligand 12)
- FLOT2 (flotillin 2)
- PSIP1 (PC4 and SRSF1 interacting protein 1)
- PROM1 (prominin 1)
- RBBP4 (RB binding protein 4, chromatin remodeling factor)
- DHX15 (DEAH-box helicase 15)
- CDH6 (cadherin 6)
- TMX4 (thioredoxin related transmembrane protein 4)
- CD320 (CD320 molecule)
- CNR1 (cannabinoid receptor 1)
- SLC7A11 (solute carrier family 7 member 11)
